Gene list: CPC012 VCAP 6H-BRD-K68588778-10.0
Species: Homo sapiens
Database: Enrichr library LINCS L1000 Chem Pert
Set type: genes differentially expressed after treatment with a drug or compound
Resource: https://clue.io/

Up-regulated or higher (14):
- PTGDR (prostaglandin D2 receptor)
- CDC45 (cell division cycle 45)
- RBM15B (RNA binding motif protein 15B)
- AURKA (aurora kinase A)
- ARHGAP35 (Rho GTPase activating protein 35)
- CCL5 (C-C motif chemokine ligand 5)
- DNAJC6 (DnaJ heat shock protein family (Hsp40) member C6)
- ADGRB3 (adhesion G protein-coupled receptor B3)
- CDC14A (cell division cycle 14A)
- CSNK1G1 (casein kinase 1 gamma 1)
- DDB2 (damage specific DNA binding protein 2)
- ACTL8 (actin like 8)
- SNCA (synuclein alpha)
- EHMT1 (euchromatic histone lysine methyltransferase 1)

Down-regulated or lower (11):
CA14, COL4A3, DLEC1, IL16, KCNMA1, NRG1, SFN, ZSCAN12, ZSCAN16, ZYX, ZZEF1
